# CRCGN010_HEPG2_24H:D24

Organism: Homo sapiens
Source: Harmonizome dataset Carcinogenome Chemical Perturbation Carcinogenicity Signatures
Set type: small molecule perturbation
Association: gene-small molecule perturbation associations by differential expression of gene following small molecule perturbation
Measurement: gene expression by L1000 assay

tris(1,3-dichloro-2-propyl) phosphate 1.24 um perturbation at 24 h in HEPG2 (Carcinogenome)

Increased expression (22):
- NR3C1 (nuclear receptor subfamily 3 group C member 1)
- MAP7 (microtubule associated protein 7)
- PPARG (peroxisome proliferator activated receptor gamma)
- ABCC5 (ATP binding cassette subfamily C member 5)
- IKZF1 (IKAROS family zinc finger 1)
- CHN1 (chimerin 1)
- GFOD1 (Gfo/Idh/MocA-like oxidoreductase domain containing 1)
- POLE2 (DNA polymerase epsilon 2, accessory subunit)
- MYLK (myosin light chain kinase)
- DENND2D (DENN domain containing 2D)
- NOL3 (nucleolar protein 3)
- GADD45A (growth arrest and DNA damage inducible alpha)
- MAPKAPK5 (MAPK activated protein kinase 5)
- CBR3 (carbonyl reductase 3)
- SOCS2 (suppressor of cytokine signaling 2)
- CREG1 (cellular repressor of E1A stimulated genes 1)
- MCM3 (minichromosome maintenance complex component 3)
- CYCS (cytochrome c, somatic)
- STXBP2 (syntaxin binding protein 2)
- DIPK1A (divergent protein kinase domain 1A)
- SFTPB (surfactant protein B)
- IKBKE (inhibitor of nuclear factor kappa B kinase subunit epsilon)

Decreased expression (24):
- ZNF586 (zinc finger protein 586)
- CDC20 (cell division cycle 20)
- PLEKHJ1 (pleckstrin homology domain containing J1)
- PCNA (proliferating cell nuclear antigen)
- DDX3Y (DEAD-box helicase 3 Y-linked)
- ABCF3 (ATP binding cassette subfamily F member 3)
- CDKN1B (cyclin dependent kinase inhibitor 1B)
- HERPUD1 (homocysteine inducible ER protein with ubiquitin like domain 1)
- CCNB2 (cyclin B2)
- MRPS2 (mitochondrial ribosomal protein S2)
- CCDC86 (coiled-coil domain containing 86)
- IARS2 (isoleucyl-tRNA synthetase 2, mitochondrial)
- TLCD3A (TLC domain containing 3A)
- LAP3 (leucine aminopeptidase 3)
- SLC35F2 (solute carrier family 35 member F2)
- LDHD (lactate dehydrogenase D)
- FABP5 (fatty acid binding protein 5)
- RNF167 (ring finger protein 167)
- STX4 (syntaxin 4)
- STMN1 (stathmin 1)
- ERO1A (endoplasmic reticulum oxidoreductase 1 alpha)
- BCL9 (BCL9 transcription coactivator)
- FRG1 (FSHD region gene 1)
- MRFAP1L1 (Morf4 family associated protein 1 like 1)
